Set: TMEM231
Species: Homo sapiens
Database: Harmonizome dataset CM4AI KOLF21J CRISPRi Gene Perturbation Atlas
Description: transmembrane protein 231. This gene encodes a transmembrane protein, which is a component of the B9 complex involved in the formation of the diffusion barrier between the cilia and plasma membrane. Mutations in this gene cause Joubert syndrome (JBTS). Multiple alternatively spliced transcript variants have been found for this gene. [provided by RefSeq, Jan 2013] (NCBI Entrez Gene Database, 79583)
Set type: gene perturbation
Association: gene-gene perturbation associations by differential expression of gene A following perturbation of gene B
Measurement: gene expression by RNA-seq

Increased expression (220):
C19orf73, GPR151, RUNDC3B, DUSP10, PTH2, CACNA1F, MANSC4, TUBB8, NEU4, GPR21, PKP1, UGT1A8, MAGEA6, UPK3B, ELF4, PDE6C, VCX2, TNFRSF13B, SLC6A1, WDR88, IZUMO3, SDR9C7, HCRTR2, CA7, PGBD4,
CPLX1, ZAP70, TMC8, OVCH1, OVCH2, PRDM1, SLC22A7, PNLDC1, MYO16, ATOH1, B3GNT3, GNAT1, C1orf146, C9orf152, PARP10, PSCA, CD69, RLN1, TTLL8, MUC20, SPAG8, OR1R1, NIBAN3, H3-5, H1-6,
OTOA, GBP4, AVPR1A, CCER2, ADGRG7, OR9H1, MYOCOS, TMEM271, GARIN1A, LOC114841035, SPATA31H1, LITAFD, CPNE8-AS1, LIPT2-AS1, SPAAR, RHEX, MINDY4B, MYMK, MLN, GC, MIP, OVOL3, ZIC4, POLR2J2, ERVFRD-1,
LGALS7B, PTPRQ, PCDHB14, SLC22A16, TBX6, CDKN2A, CLDN22, RASD1, TAF1L, GATA5, C4orf50, HNF1A, LTB, VCX3B, C7orf57, ATP2B2, RNF151, EN2, OLFML1, GPR61, STAB1, DCAF12L2, SMIM22, MAMLD1, SERPINI2,
CTSS, FCN3, IL12A, PRSS51, MUCL1, SLC38A3, LPAR5, LYPD5, CCDC152, CCDC6, PDCL2, NACA2, KLHL41, TMEM204, KLF2, FAM163A, LYG1, EBLN1, OCM, RGSL1, RASL11A, B4GALNT1, SLC47A2, GAGE10, KCNK4,
CDH10, ITGBL1, ADGRF5, POTEF, GBX2, DNAH12, TMPRSS15, SOX10, ANGPTL3, TBPL2, GJC2, PDK4, ZCCHC12, ORM2, POPDC2, ANKRD30A, C20orf144, PRPH, SIDT1, AHSG, ALLC, APOL1, FGF10, ERVV-2, ITPKA,
GFY, PRAP1, SNTN, IL1A, GSC2, MOS, HPGDS, MFNG, THEM6, RNF224, APBA1, PLA2G4A, JUN, HLA-B, BAALC, SLC25A10, ARAP3, VSTM1, ADAMTS10, IKZF3, SLC30A2, RUMY3, GINS2, SLC2A2, SLC22A6,
APMAP, SEPHS2, UBR5, NFIX, DOC2A, XPNPEP1, TBL3, STAC3, SPN, POU2F3, SPTLC3, TMEM192, EXTL3, FGF8, TMEM209, CHTF18, PALB2, SMPD2, MYL11, ANO1, EAF2, SUMO3, ZFP36L2, SEL1L3, DCAKD,
HSPA9, ZNF644, MRGBP, ZBTB1, DDX25, TMEM94, PARM1, C13orf42, KHDRBS3, SLC27A2, RECQL4, CYP1B1, RNF121, SLC39A6, LAG3, SERINC1, ZBTB37, EPHB4, CRIPTO3, SLC7A7

Decreased expression (115):
- SLC14A1 (solute carrier family 14 member 1 (Kidd blood group))
- CD82 (CD82 molecule)
- SLC39A13 (solute carrier family 39 member 13)
- NRBP2 (nuclear receptor binding protein 2)
- PSORS1C2 (psoriasis susceptibility 1 candidate 2)
- SFN (stratifin)
- BACH2 (BACH transcriptional regulator 2)
- PRRX1 (paired related homeobox 1)
- COL11A2 (collagen type XI alpha 2 chain)
- UBN2 (ubinuclein 2)
- PHF24 (PHD finger protein 24)
- NTMT2 (N-terminal Xaa-Pro-Lys N-methyltransferase 2)
- PPP1R3C (protein phosphatase 1 regulatory subunit 3C)
- MMP12 (matrix metallopeptidase 12)
- NKPD1 (NTPase KAP family P-loop domain containing 1)
- SCG2 (secretogranin II)
- EQTN (equatorin)
- KCNJ9 (potassium inwardly rectifying channel subfamily J member 9)
- CA1 (carbonic anhydrase 1)
- BRICD5 (BRICHOS domain containing 5)
- SEMA3G (semaphorin 3G)
- C1QTNF7 (C1q and TNF related 7)
- RPEL1 (ribulose-5-phosphate-3-epimerase like 1)
- NR4A2 (nuclear receptor subfamily 4 group A member 2)
- DKK2 (dickkopf Wnt signaling pathway inhibitor 2)
- OR2B6 (olfactory receptor family 2 subfamily B member 6)
- DNAH10 (dynein axonemal heavy chain 10)
- H3-7 (H3.7 histone (putative))
- OR52A5 (olfactory receptor family 52 subfamily A member 5)
- PLCL1 (phospholipase C like 1 (inactive))
- EPHA10 (EPH receptor A10)
- FLRT3 (fibronectin leucine rich transmembrane protein 3)
- SPACDR (sperm acrosome developmental regulator)
- JSRP1 (junctional sarcoplasmic reticulum protein 1)
- CERS3 (ceramide synthase 3)
- PKHD1L1 (PKHD1 like 1)
- DLEC1 (DLEC1 cilia and flagella associated protein)
- NLRC4 (NLR family CARD domain containing 4)
- ZNF830 (zinc finger protein 830)
- YME1L1 (YME1 like 1 ATPase)
- STARD8 (StAR related lipid transfer domain containing 8)
- TRIL (TLR4 interactor with leucine rich repeats)
- MDH2 (malate dehydrogenase 2)
- MUC4 (mucin 4, cell surface associated)
- TRIM27 (tripartite motif containing 27)
- SRC (SRC proto-oncogene, non-receptor tyrosine kinase)
- MATCAP1 (microtubule associated tyrosine carboxypeptidase 1)
- CFAP58 (cilia and flagella associated protein 58)
- GINS4 (GINS complex subunit 4)
- RSRC1 (arginine and serine rich coiled-coil 1)
- EXD2 (exonuclease 3'-5' domain containing 2)
- CNRIP1 (cannabinoid receptor interacting protein 1)
- NPRL3 (NPR3 like, GATOR1 complex subunit)
- FTCD (formimidoyltransferase cyclodeaminase)
- STAT5B (signal transducer and activator of transcription 5B)
- FER1L5 (fer-1 like family member 5)
- ZNF687 (zinc finger protein 687)
- MRPL50 (mitochondrial ribosomal protein L50)
- TIA1 (TIA1 cytotoxic granule associated RNA binding protein)
- TCF19 (transcription factor 19)
- MAFF (MAF bZIP transcription factor F)
- TAGLN (transgelin)
- MYO10 (myosin X)
- GABRA3 (gamma-aminobutyric acid type A receptor subunit alpha3)
- C19orf85 (chromosome 19 open reading frame 85)
- PHYHIP (phytanoyl-CoA 2-hydroxylase interacting protein)
- NLE1 (notchless homolog 1)
- PRCC (proline rich mitotic checkpoint control factor)
- BEX1 (brain expressed X-linked 1)
- ETFDH (electron transfer flavoprotein dehydrogenase)
- HRH3 (histamine receptor H3)
- WNT3 (Wnt family member 3)
- ODF2L (outer dense fiber of sperm tails 2 like)
- H2BC18 (H2B clustered histone 18)
- DPPA5 (developmental pluripotency associated 5)
- ABCB4 (ATP binding cassette subfamily B member 4)
- AP1M2 (adaptor related protein complex 1 subunit mu 2)
- ACSS2 (acyl-CoA synthetase short chain family member 2)
- TNRC6B (trinucleotide repeat containing adaptor 6B)
- SNRPB (small nuclear ribonucleoprotein polypeptides B and B1)
- JTB (jumping translocation breakpoint)
- PRKACB (protein kinase cAMP-activated catalytic subunit beta)
- JAG2 (jagged canonical Notch ligand 2)
- CCNG2 (cyclin G2)
- BACE1 (beta-secretase 1)
- FBXW12 (F-box and WD repeat domain containing 12)
- AKAP8 (A-kinase anchoring protein 8)
- SRSF7 (serine and arginine rich splicing factor 7)
- ZNF773 (zinc finger protein 773)
- BNIPL (BCL2 interacting protein like)
- TCEAL5 (transcription elongation factor A like 5)
- UBE2S (ubiquitin conjugating enzyme E2 S)
- MRPS6 (mitochondrial ribosomal protein S6)
- PAGR1 (PAXIP1 associated glutamate rich protein 1)
- GTF2B (general transcription factor IIB)
- SARAF (store-operated calcium entry associated regulatory factor)
- HEATR6 (HEAT repeat containing 6)
- RNF13 (ring finger protein 13)
- GATC (glutamyl-tRNA amidotransferase subunit C)
- RNF24 (ring finger protein 24)
- OR2F1 (olfactory receptor family 2 subfamily F member 1)
- ZEB1 (zinc finger E-box binding homeobox 1)
- HTR2B (5-hydroxytryptamine receptor 2B)
- MYO3B (myosin IIIB)
- A4GALT (alpha 1,4-galactosyltransferase (P1PK blood group))
- MAPK8IP2 (mitogen-activated protein kinase 8 interacting protein 2)
- CC2D2B (coiled-coil and C2 domain containing 2B)
- C1R (complement C1r)
- POLR2E (RNA polymerase II, I and III subunit E)
- KDM4C (lysine demethylase 4C)
- PRUNE1 (prune exopolyphosphatase 1)
- KLHL15 (kelch like family member 15)
- SIN3A (SIN3 transcription regulator family member A)
- GNB2 (G protein subunit beta 2)
- RRP12 (ribosomal RNA processing 12 homolog)
